# MON1A

Organism: Homo sapiens
Source: Harmonizome dataset LINCS L1000 CMAP CRISPR Knockout Consensus Signatures
Set type: gene perturbation
Association: gene-gene associations by differential expression of gene A following perturbation of gene B
Measurement: gene expression by L1000 assay

MON1 secretory trafficking family member A.  (NCBI Entrez Gene Database, 84315)

Increased expression (248):
CA12, TIMM22, HS2ST1, CD9, HTRA1, ADIRF, VCAM1, IPO13, H1-2, MMP1, PTK2B, TPSAB1, SLC20A1, ALDH7A1, SCRG1, SLC3A1, TDO2, FXYD2, NNMT, GADD45A, BGN, PPP3CA, H2AC6, PBLD, SERPINI1,
SNAI2, SATB2, QPCT, GALNT1, GLUD1, S100A2, INHBA, FGFR3, DSP, BAMBI, CTSD, TCTA, ANXA4, SFN, H2BC5, ALDH8A1, NPC2, PERP, TSPAN12, MFAP3L, WASHC4, DEGS1, TFPI2, PLAAT3, H2BC12,
FTH1, SLC14A1, LEF1, RIDA, VEGFA, RAMP1, EMP3, NVL, TRIM8, AHNAK2, ANPEP, ALOX5, SLC30A1, PITX3, REXO2, SLC39A8, TRAPPC6A, SHROOM2, KRT14, HMGB3, MAP7, LAMB1, SERPINE2, S100A4, CYP1B1,
SERINC5, SC5D, NT5E, CTBS, F2RL1, RAB40B, AP3S1, SPATA20, CTBP2, COMP, RGS4, SAT1, P4HA1, GOLIM4, PLBD1, OSBPL3, FCGR2B, IGFBP1, ZCCHC10, WT1, RAPSN, FOXD1, DDAH1, GLDC, PPP1R3C,
GMPR, CSTA, TNFAIP6, PRDX4, EVI2A, KRT5, NDRG1, TGFBI, TNFRSF10B, SUGCT, ECI2, MYBL1, TXNDC9, EIF4E2, PDGFA, CCND1, BPHL, ACAN, LIMS1, KRT6A, RCL1, PCCA, BTK, PLA2G12A, PECR,
ACSM3, PLOD2, GRB14, SERPINB2, UAP1, ST6GAL1, CPM, BANK1, GPNMB, MPC2, NOTCH1, C2, MMP9, ABCC4, OSBPL8, DLEU1, PTPRD, RAB13, BTG1, C11orf71, EPS8, STK26, EMX2, COPS7A, SLC26A2,
MGAT2, PLEC, DEF8, PDZD8, DAB2, RGS2, MIOS, KCNJ15, TRIT1, EEF1E1, TEX30, GAS6, SLC2A1, LACTB2, PCK1, FN1, FGL1, EAF2, KLHDC2, BPGM, S100A10, NPEPL1, BHMT, CYP27B1, SMS,
NUPR1, ARSL, ITGB1, PNP, S100A8, IFI6, LPAR1, PLA2G7, ALDH1L1, CHST15, CNPY3, CCL18, HSPA6, AKR1C3, ASAH1, ARL4C, DOCK4, CXCL9, SLC25A16, IGF1R, PIK3CA, AQP3, JUP, FST, PRKCI,
PRSS3, CPSF4, SSX2IP, LAMP5, CXCL10, TDP2, NHS, GLRX2, SEMA3F, NOTCH2NLA, SLC47A1, CLCN4, LTBP1, GCAT, TM9SF3, DKK1, UGDH, ITM2C, PLEKHB2, DIP2C, RRS1, GLYAT, TRIM29, SLC6A1, PPP1R14B,
KRT6B, TSN, GSTO1, ZNF329, PAK1IP1, COXFA4L2, DKFZP586I1420, SMAD7, C11orf68, SLCO4C1, MPHOSPH6, DDX39A, CAPN2, OGDHL, ZNF415, ASPA, ACBD3, C5orf15, SKIC2, PPT1, NEAT1, PAPSS1, PXN

Decreased expression (250):
SFRP1, FABP4, GPC3, FIS1, EEF1A2, FHL1, PBX1, CXCL12, ACTG2, NES, TNNC1, PAK1, TFF1, LGALS13, MYBPC1, IKBKE, ADH1B, BST2, NTRK2, NIBAN1, AZGP1, ANXA3, SOX11, OLFM1, AURKB,
MYL9, ARID4A, RTN2, FBN1, HPGD, AKR1B10, MYBL2, SLC5A6, FLNA, ATP1A1, FMO2, TNFSF10, LCP1, ERBB4, PADI2, PRMT1, IFRD2, LGALS3BP, TGFBR2, RASSF2, PDAP1, BSPRY, IL32, CRABP1, SPRED2,
FRY, PRDX2, MYH11, MPO, PTGER4, FNBP1, LRRN3, SLC6A14, TTN, CADPS2, ABLIM1, RAB11FIP1, OGN, CDH3, FBLN5, DES, STXBP2, PDE4B, STMN2, NOVA1, OXTR, LTF, CHRDL1, DHRS3, TAGLN,
BEX3, PDZD2, COG7, SNAP25, SCD5, CES1, OPHN1, MDK, CD40, PEG3, ADIPOQ, PTGIS, SRSF1, USP13, LDB3, SMCO4, AKAP12, CITED2, PLPP2, TWF2, LRIG1, SET, PSAT1, ADCY3, SV2A,
ACTB, LMOD1, S100A7, NDN, DLST, NRN1, COL15A1, FOXE1, CRABP2, ALDH1A2, IGF2BP3, MYOZ2, ZFAND5, OAZ1, ASAP1, ACTA2, CAPZB, SPARCL1, GYPC, GABRP, TSPYL5, NHERF1, DNMT3A, PLIN1, ZKSCAN1,
GASK1B, TMEM204, GYS1, CNN1, GDE1, PTGS2, RASA4, ALOX5AP, LYST, TPM2, MSL1, MEX3D, ITM2A, HIP1, GIMAP4, TPX2, TLE4, CD36, DMD, A2M, MKI67, GABRE, HLA-B, IFI16, PBX3,
TCEAL2, CSRP3, MFAP5, ACTA1, GINS4, CNN2, ECHDC2, TMPRSS11E, NCAPH, ADGRL2, CLDN8, ZNF652, BRCA1, FPGS, PRKACA, RYR1, AHCYL1, GNA13, MYBPC2, SOBP, TNNC2, ACTN2, MYH2, MMP2, VEGFD,
TAC1, PEG10, PALLD, CXCL5, BEX1, LDLR, ELAPOR1, NLRP2, TCIM, TAGLN2, ATP1A2, THBS4, PLEKHJ1, PCSK1, EPAS1, CPE, ETFB, RSL1D1, PGC, HACD3, SVIL, CDV3, CXCL6, EDN3, MAB21L1,
ASF1B, NKX2-1, FILIP1L, CHGB, PRPF4, P2RX4, TNNI1, BCL6, LAPTM5, CAPNS1, HSPD1, TFAP2C, KLHL41, PIP, RGCC, TPM3, TMEFF1, CCNG1, TRIM14, UBXN7, PLCB1, FLI1, GNAI2, HSPA5, U2AF1,
EXOC5, RNF167, ATAD2, PLEKHO1, RPL26, KCTD20, FABP7, ENPP2, ZEB1, RPS6KA1, ALCAM, RAD23B, SNRPA, EML4, MOXD1, DDR2, CX3CL1, TRIB3, JAK1, IL6, CLIC3, LAMA2, GTF2I, MYOZ1, SORBS1

Link: https://ncbi.nlm.nih.gov/gene/84315
